Organism: Homo sapiens
Source: Enrichr library LINCS L1000 Chem Pert
Set type: genes differentially expressed after treatment with a drug or compound
Resource: https://clue.io/

Up-regulated or higher (65):
ABAT ABCC3 AIF1 AKR1C1 AKR1C2 ALDH5A1 ALDH7A1 AMIGO2 CALCOCO1 CCNG2 CDKN1A CPE CX3CL1 DRAM1 DUSP1 EFNA1 EPAS1 ETHE1 FCGRT FLRT3 FOXO4 FXYD2 GLS GRN GSN
GSTZ1 HACD1 HEXA HLA-B HLA-E HLA-F HLA-G IFITM1 IRS2 ISG15 ITGAV ITM2B LDOC1 LGALS3BP MAGED2 MAOA OBSL1 ORAI3 PAN2 PBXIP1 PDGFC PLXNB2 RPS27L SDC4 SH3BGRL
SLC1A1 SLC67A1 SPATA20 STAT1 SULT1A1 SYBU TAP1 TMT1A TNFRSF10B TNFSF10 TP53I3 TPP1 TRAPPC6A TRIM22 YPEL5

Down-regulated or lower (47):
- BRCA1 (BRCA1 DNA repair associated)
- CXCL12 (C-X-C motif chemokine ligand 12)
- ODC1 (ornithine decarboxylase 1)
- OIP5 (Opa interacting protein 5)
- POLE2 (DNA polymerase epsilon 2, accessory subunit)
- SPARCL1 (SPARC like 1)
- SERPINB2 (serpin family B member 2)
- IL13RA2 (interleukin 13 receptor subunit alpha 2)
- RFC2 (replication factor C subunit 2)
- DBF4 (DBF4-CDC7 kinase regulatory subunit)
- EIF5 (eukaryotic translation initiation factor 5)
- MYBL2 (MYB proto-oncogene like 2)
- PODXL (podocalyxin like)
- G0S2 (G0/G1 switch 2)
- AURKB (aurora kinase B)
- GINS2 (GINS complex subunit 2)
- CCNA2 (cyclin A2)
- NOLC1 (nucleolar and coiled-body phosphoprotein 1)
- AEBP1 (AE binding protein 1)
- COL3A1 (collagen type III alpha 1 chain)
- CTNNAL1 (catenin alpha like 1)
- S100A8 (S100 calcium binding protein A8)
- IGKC (immunoglobulin kappa constant)
- S100A9 (S100 calcium binding protein A9)
- MKI67 (marker of proliferation Ki-67)
- CDC6 (cell division cycle 6)
- BCAT1 (branched chain amino acid transaminase 1)
- LTF (lactotransferrin)
- CEP55 (centrosomal protein 55)
- SFRP4 (secreted frizzled related protein 4)
- DLGAP5 (DLG associated protein 5)
- CXCL8 (C-X-C motif chemokine ligand 8)
- FOSL1 (FOS like 1, AP-1 transcription factor subunit)
- GPM6B (glycoprotein M6B)
- GLIPR1 (GLI pathogenesis related 1)
- MCM4 (minichromosome maintenance complex component 4)
- DSCC1 (DNA replication and sister chromatid cohesion 1)
- SCGB2A1 (secretoglobin family 2A member 1)
- ELANE (elastase, neutrophil expressed)
- CKAP4 (cytoskeleton associated protein 4)
- TMPO (thymopoietin)
- ADH1B (alcohol dehydrogenase 1B (class I), beta polypeptide)
- CDC25A (cell division cycle 25A)
- MCM10 (minichromosome maintenance 10 replication initiation factor)
- ADM (adrenomedullin)
- NAV3 (neuron navigator 3)
- CENPA (centromere protein A)

Gene list: LJP007 A549 24H-NVP-TAE226-3.33
